Gene set: Fzd3 Celsr3 Mutant Cortex GSE77081 1
Species: Mus musculus
Database: Enrichr library RNAseq Automatic GEO Signatures Mouse
Study: GSE77081
Set type: genes differentially expressed between conditions of a GEO RNA-seq study

Up-regulated or higher (250):
Col9a3, Fbn2, Ccl19, Opcml, 1700066M21Rik, Ifit2, Frmd6, H1f10, Dusp6, Trem2, H2-DMa, Pycr1, Zfp647, Tmem181a, Prex1, Baiap2, Slc9a9, Satb2, Snrpg, Ntm, Ndufs4, Txnip, Myct1, Nfatc2, Pakap,
Rgs16, Lyz2, Fndc1, Ak3, Rpl3-ps1, Scand1, Miga1, Ifi208, Bloc1s4, Mt2, Sema3c, Wtip, Gm10039, Cdh6, Ubald2, Stmn4, Brdt, Lcp1, Gm2427, Nbl1, Slc35f5, Rpl13, Smoc2, Myc, Hlf,
Tmem230, Zbtb10, Cox14, Klhl35, Plekha2, Naa20, Clstn2, Tnfrsf21, Msrb1, Wnt5b, Gm10241, Prokr2, Rps6kl1, Chl1, Phyh, Robo2, Thbd, Camta1, Ptger1, Slc16a3, Klf9, Lipa, Clec1a, Rarres2, Btbd8,
1700020L24Rik, Amotl2, Calcrl, Anxa1, Lsm10, Imp3, Col6a3, Cxcl15, Rps13-ps2, Rab30, Itgb2, Gm3667, Peli2, Tmem158, Pcdhb2, Ctso, Pisd-ps2, Map1lc3a, Dusp1, Basp1, Cenpv, Csf1r, Znrf2, Apoe, C4b,
Gatm, Ech1, Oma1, 1810049J17Rik, Nckap1l, Ttc38, Hexd, Sap130, Cracr2b, Gpr85, Lama2, Ier5l, Tmem181b-ps, Rras2, Steap1, Abca1, Lama5, Dusp8, Nhsl2, Tagap1, Pxdc1, Jund, Tmem72, Igfbp2, Ldlrad4,
Laptm5, Adamtsl3, Dynlt1a, Btbd17, Dynlt1-ps1, Fbxo7, Gm15459, Znhit1, Sostdc1, Gm3020, Nup35, H4c16, Selenos, Slc25a20, 1700123O20Rik, Cmtm7, Anxa11, Rhob, Gm17205, Galnt2, Dync1li1, Umad1, Mmp17, Ccl9, Fnip2,
Lrrtm3, Mrpl47, Rgma, 2510009E07Rik, Slc26a7, Gm12481, Filip1l, Ralgapa2, Ctsb, Tnfaip8l2, Yy2, Zdhhc13, Hs3st5, Npy, Ly86, Cox5b, Fzd5, Ncoa4, Gm20517, Gm3173, Gm2974, Syt2, Tekt2, Lrrn1, Hrk,
Pou3f2, Ulk4, Spmip8, Rslcan18, Vamp7, Gm5796, Parvg, Ifi27, Kcnip4, Hexb, Pou3f1, Ube2l6, Ppp2r3a, Gm15452, Gm10409, Mcee, Cidea, Crabp2, Ezr, Rgcc, Hsd17b8, Kif26b, Gm8355, St3gal6, Tcp11l1,
Dynlt1c, Hhex, Sord, Rpsa-ps2, Cldn5, Rpsa-ps10, Dynlt1b, Tgfb1i1, Orai2, Dtna, Proca1, Insm1, Nicol1, Jun, Cd180, Igfbpl1, Ndufb9, Plat, Gm4724, Ndufa7, Pdgfrb, Gatd3a, Rpa3, Trir, Gm6882,
Ggt1, Glcci1, Nfe2l3, Gm10118, Dynlt1f, Nptx1, Rgs8, Qng1, Rtn4rl2, Cyp4f13, Tapbp, Pip4k2a, Klhl1, Acot1, Rpl14-ps1, Dipk2a, Sp140, Rbm12b2, Rsph3a, Ttll2, Ryr1, Fam184b, Rgs4, Aifm2, LHFP

Down-regulated or lower (250):
Cpeb1, Rpsa, Rasgrf1, Cwc22rt2, Gm2223, Gm9830, IL1F9, Alg9, Bcl11b, Hps3, Dnah8, Nr2f2, Tbp, Kcnq2, Idi1, P3h2, Pcyt2, Mab21l1, Aatk, Arhgef37, Syne4, Sox1, Epm2aip1, Actr3b, Scarb1,
GM17732, Slc20a1, Gm9762, Mcm5, Rpl14, Sms-ps, Jam2, Gm7984, Pxylp1, Mpp4, Thsd7a, Dlx1, Dct, E2f3, Obi1, Tbcd, Cdr1, Gm15899, Rpl3, Dcbld2, Mafg, Mcm3, Armc3, Ldlr, Tnfaip8,
Mss51, Erdr1x, Skic2, Cep131, Gm14654, Sorbs2, RP24-560O24.2, Arc, Fam110a, Nelfcd, Ooep, Hgs, Nlgn3, Gad2, Prkg2, Pla2g7, Gpr180, Supv3l1, Pik3c3, GM20388, Nmnat3, Lemd1, Celsr3, AC149090.1, Qpctl,
GM43796, Polr3gl, Efhc1, Gm10273, Plk1, Ahcyl, Pter, Uhrf1, Gm5909, Pcdhga10, Srebf2, Cyria, Smpdl3b, Chrna4, Gm45234, Gm7658, Rbm20, H2-K1, Gm8399, Oxtr, Gm5641, Sc5d, Slc1a2, Trpc3, Plch1,
Cage1, Htr3a, Fdps, Gm5576, Mrps11, Nhlrc1, Cwc22rt5, Tmtc4, Aldh1b1, Pygb, Col20a1, Stk36, Egfl8, Hmgcs1, Dpysl2, Ift54, Cat, Sorcs1, Septin11, Gm7887, Gfra2, Zcchc9, Ppp2r5a, Nme6, Cacnb2,
Slco1c1, Flt3l, Spsb4, Fam32a, Gm12586, Fam171b, Phkg1, Adamts7, Abcb6, Gm5537, Gjc1, Dhcr24, Sox6, Gfra1, Gm4353, Iffo1, Zbtb48, Prr18, Cfap53, Sall2, Stk32a, Cdh22, Kcnb1, Cwc22rt4, G430095P16Rik,
Tdrd5, Top3a, Eef1a2, St18, Cacna1g, Hopx, Mns1, Dpy19l3, Slco2a1, Lig1, Pole, Hsd17b7, Csnk2a1-ps3, Cwc22, Fam181b, Pold1, Cyp4f16, Trarg1, Zfp212, Blm, Lhx9, Mrip-ps, Ubfd1, Hs2st1, Rprm,
3000002C10Rik, Anp32b, Sptb, Psg16, Gm44911, Iqce, Glo1, Gm13835, Lca5, Cyp2u1, BC048546, Vwc2l, Cwc22rt1, Jag1, Npas3, Cwc22rt6, Slc1a3, Rnf123, Prkar2a, Iqgap2, Tcte2, Gata3, Rbfox3, Ankrd44, Wasf3,
Akap5, Glo1-ps, Ptgfrn, Entpd3, Slc25a36, Taf15, Elmo2, Plk2, Mtrnr2l7, Doc2b, Pappa, Nckap1, Hspa8, Ints7, Dnajc10, Ccdc43, Gm16523, Rrp12, Thy1, Bbs7, Rimbp2, Gm9800, Islr2, Adam11, Gm10221,
Gucy1a2, Vmn2r-ps54, Rgs20, Osbp2, Rab27b, Gpr149, Ddx39b, Actr3-ps, Sos2, Gapdh-ps16, Capn15, Zhx3, Ermn, Cwc22rt7, Gria3, Nrip3, Dnajc18, 4930562C15Rik, Nploc4, Zfp949, Irak1bp1, Tagap, Mlh1, Rtf2, Endov
